Organism: Homo sapiens
Source: Harmonizome dataset LINCS L1000 CMAP CRISPR Knockout Consensus Signatures
Set type: gene perturbation
Association: gene-gene associations by differential expression of gene A following perturbation of gene B
Measurement: gene expression by L1000 assay

Increased expression (250):
PITX3, VEGFA, NMU, CA2, EIF5A, SERPINA1, SIRT3, ZBTB18, NVL, DEGS1, CDC42EP3, EREG, DDAH1, DEFA4, RELB, ITGAM, CEACAM8, NRGN, FTH1, SLC3A1, ASS1, RGS10, RNF167, FCN1, DLK1,
TMEM158, XIC, THY1, MS4A3, ARNT2, TIMM9, RPIA, MICAL2, CLC, DEPTOR, SAMSN1, HOXB6, AIF1, EVI2A, SCGB1D2, AOC1, RAD23B, CLEC7A, CLEC5A, PPP2R3C, AREG, MYBL1, BIRC3, H1-2, ABCC4,
LSM5, CYBRD1, APMAP, TMEM38B, WT1, CHI3L1, RFC4, SC5D, BPI, ABCC3, RNASE2, HPCAL1, LTF, ENC1, IGFBP2, CDKN2C, MGAM, LGALS2, LST1, RAI14, NUSAP1, SLC7A11, TNIK, MNDA, LRIG1,
CYBB, PDGFC, BACE1, ZDHHC4, GNG10, CAMK2N1, CENPU, BEX3, TSEN2, CTBP2, PPA2, GPR37, H2AC6, PPBP, NNMT, LMNB1, CTSG, RNASE1, SRD5A1, PRPF4, ARHGAP29, SCG5, C3AR1, TSPAN5, AKR7A3,
FGR, TMEM106C, TBL1X, ANPEP, PDZD8, SERPINH1, G0S2, TYROBP, SLC2A4RG, SHC1, SMURF2, SORL1, GALC, POLR1D, GANAB, CDC20, MRPL57, NPM3, ACOT9, ENOPH1, ZFAND1, AKR7A2, NEO1, GALNT3, PSPH,
NIPSNAP2, PAK1, RTN3, SLC6A8, TYMS, FKBP4, CNIH4, CPA3, GOLM1, BIRC2, SLC12A8, RETREG1, CGRRF1, RAMP1, PLP2, TARP, CLMN, EPHA4, PTK7, CNIH1, YAP1, RNASE3, PSRC1, RIN3, MAD2L1,
NPY, LOX, FASTKD3, FCER1A, CAMP, PDPK1, RAB20, PLOD2, RGS3, NDP, TIMM8B, SMC1A, SELENOW, H2BC5, FCER1G, DYSF, ADAM9, SLC16A1, SACS, PTPRF, GREB1, FBN2, SNHG32, KIF20A, GUCY1B1,
TP53I3, TPSAB1, CPVL, SRP9, ALOX5AP, RCHY1, RAB40B, MTRR, ALOX5, CX3CR1, F13A1, SLC3A2, HOMER3, ADH5, CDCP1, DEAF1, ZNF43, LOXL2, SHMT2, PYCR1, PSTPIP2, LAPTM4B, UBE2E3, LSM3, UROD,
ECT2, NDUFB5, MMP8, RACGAP1, BIN2, FCGR2A, MMP9, SEC11A, PPT1, IL18RAP, IFNGR2, SLC39A8, PTPN22, PAEP, UQCR11, MCM6, RGS4, ITGAE, ZNF586, CNNM4, MMD, ADGRA3, MICU2, SAC3D1, IPO5,
GPR65, GAL, CERS6, ACTN1, BASP1, CLEC4A, CLGN, TGFA, MEA1, P4HA1, C1orf174, EXOSC8, EPS8, DNMT1, APOBEC3B, RIC8A, NUTF2, FPR1, ZNF202, SLBP, HLA-DMB, CLEC11A, TAX1BP3, APLP2, SNX7

Decreased expression (250):
FABP4, IFI27, AKR1C2, ADH1B, CFH, KRT13, MX1, SIK1, AKR1C1, APOD, PWP1, MGP, DCN, RNPS1, TSPAN13, TGFBR3, TRIM22, PLA2G2A, SPRR3, SERPINB5, ID4, TM4SF1, SERPINF1, GPX2, KDM5D,
KRT14, AKR1B10, S100A8, EIF1AY, EFEMP1, MYH11, PTGER4, DMD, SORBS1, TENT5A, AQP3, MPDZ, FHL1, XPO7, CHRDL1, UPK1B, SYNM, ACKR3, KRT15, IFI44L, EHD3, CYP3A5, KANK1, PSCA, LUM,
AOC3, FMO2, ABCA8, USP6NL, SPINK1, TIMP3, FXYD3, FILIP1L, FGFBP1, PLTP, TRIM29, SERPING1, GSTA4, CXCL12, C1S, ACTG2, TCF4, ISG20, HSPB8, TP63, CYP26B1, GPX3, RBPMS, OAS2, AGR2,
HSPA1A, RARRES1, SLC27A2, COBLL1, IGFBP6, ACKR1, CEACAM5, CXCL14, DEPP1, CLU, C7, CFD, STX7, OAS1, AZGP1, AKR1C3, CCN2, HPGD, HCLS1, NDRG2, RAB11FIP1, TMEM47, ALDH1A1, SRPX, KRT5,
CEACAM1, SLC6A14, CLTB, RELN, ASCL1, UBE2J1, PTGIS, ACTA2, LMCD1, SASH1, MX2, ADGRG6, GPNMB, S100A7, MN1, TFPI, GATA6, ADAM28, MNAT1, APOL1, RPS4Y1, CD59, FGFR1, CDKN1A, CES1,
BTG2, ABCA6, IFI16, DCHS1, FBLN1, SERPINB3, SPRR2B, ATF3, PDGFRA, PIM1, SETBP1, NRCAM, NDRG4, MAN1A1, GZMB, JAK1, ELP1, CELF2, PHLDA1, LAMA2, DUOX2, DDX3Y, LY6D, KYNU, NEBL,
IVL, SORBS2, HECA, CDC123, PPL, INA, ZFP36L2, CRYAB, FRMD4B, SERPINA3, GMDS, AOX1, ALDH3A1, SELE, KLF4, IFIH1, ADGRG2, CXCL6, OPTN, FGFR3, COPA, IL33, ZNF185, POLR2D, DUSP5,
DAAM1, RHCG, MUC5AC, ECM1, NRN1, RSAD2, PIR, THBD, SLC2A10, NEDD9, EMP1, ANGPT1, S100A10, MIR22HG, CRK, IFITM1, C3, STAT6, PPIC, GPC3, CYP1A1, PERP, GCLC, TNXB, PRDX1,
WWTR1, HSD17B2, TCIM, FMOD, GAS1, KRT6A, GSTA1, APOL2, ASPN, PSMB8, MCAM, PTPRN2, BPHL, MAP7, SPRR1B, TMPRSS11D, MSMB, CRCT1, GBP2, BMP6, IFIT3, CEACAM6, IL1RN, MEX3C, ARHGEF3,
ALDH1A3, SPARC, STK26, BST2, TBC1D2B, BCHE, C1R, FAM107A, CYP4B1, DSG3, CSRP2, GLUL, GJA1, DHDDS, MAPKAPK2, F3, TMPRSS11E, CXCR4, DPT, MPZL2, TFF1, MAF, PDCD4, SERPINA5, SCAF11

Gene list: KCNJ4
potassium channel, inwardly rectifying subfamily J, member 4. Several different potassium channels are known to be involved with electrical signaling in the nervous system. One class is activated by depolarization whereas a second class is not. The latter are referred to as inwardly rectifying K+ channels, and they have a greater tendency to allow potassium to flow into the cell rather than out of it. This asymmetry in potassium ion conductance plays a key role in the excitability of muscle cells and neurons. The protein encoded by this gene is an integral membrane protein and member of the inward rectifier potassium channel family. The encoded protein has a small unitary conductance compared to other members of this protein family. Two transcript variants encoding the same protein have been found for this gene. [provided by RefSeq, Jul 2008] (NCBI Entrez Gene Database, 3761)
Link: https://ncbi.nlm.nih.gov/gene/3761
